CRCGN017_MCF10A.TP53.M_24H:K09
Homo sapiens, Harmonizome dataset Carcinogenome Chemical Perturbation Carcinogenicity Signatures

trichostatin-a 1.11 um perturbation at 24 h in MCF10A.TP53.M (Carcinogenome)

Set type: small molecule perturbation
Association: gene-small molecule perturbation associations by differential expression of gene following small molecule perturbation
Measurement: gene expression by L1000 assay

Increased expression (1000):
FOXO4, PLA2G15, GAA, ST3GAL5, ALDOC, RAP1GAP, LGMN, WFS1, BNIP3L, MCOLN1, DNM1, TMEM50A, PTPN1, ANO10, RMC1, FOS, TIMP2, PHKG2, HMOX1, H2BC21, CASP9, SERPINE1, FIG4, SKIC2, GMCL1,
PRAF2, DYRK3, WDR19, GABARAPL2, STAT1, GET1, TEX2, IGF2R, NIT1, NFS1, ENAH, RNASE7, AAMDC, STAT3, TUBB4A, NME7, NUCB2, PDE6D, KCTD5, CCNA1, STXBP1, NPC1, SLC25A44, RAB3A, DFFA,
YIPF1, SSBP2, INSIG1, CDKN1C, TM7SF2, CEMIP2, GALNS, CLBA1, CDK5, TCTN1, VPS8, GNAI2, WDTC1, FGFR4, CYB5R1, MAP1LC3B, SDF2, VPS11, ID2, ASMTL, POLD4, GCC1, VAT1, OCEL1, GNG7,
EGR1, IFT81, UBE4A, WIPI1, MYL9, SPATA2L, CADM1, SENP2, RTF2, APLP1, CDK5RAP3, DNAJB1, GRN, GDI1, HSD3B2, SNAP29, TUBB2B, NOSIP, LCMT1, RBKS, NME5, CALCOCO1, HDAC5, EFHC1, KIF5C,
APBB3, KLHL21, FDXR, CDPF1, GOLGA7, CACNA2D2, SQSTM1, PWWP3A, ALAS1, ZNF331, TESK2, VIPAS39, ACAD10, MAST3, FOSB, CYB5R3, RAB4B, RTN3, FYN, ROGDI, FBXO2, WHRN, KLHL26, GNAI1, SNAP23,
CALU, AGBL5, CTR9, NIPSNAP1, STIMATE, KIF3B, HLTF, ZC2HC1A, LRPAP1, MARCHF2, IDUA, SMIM29, SNIP1, PPFIA3, CLEC16A, STX1A, CCDC28A, COG4, TRIM62, WHR1, SRP14, PSMD2, CTSA, CHMP1B, PLD3,
MTOR, ABCF3, ADAM10, ASB6, NXPH4, CATSPER2, TTLL1, HADHB, RING1, DNAAF11, GNS, ATF3, DDX24, RBBP5, CSRNP2, SPG11, FUCA1, EPB41L2, ABCG1, SERINC1, SDC3, CYB5R5, MOSPD3, CHGB, HABP4,
ARL8B, SETD3, RUBCN, TNFSF9, TBC1D10C, ZDHHC7, BEST1, POLG2, RNF114, CIRBP, MFSD1, INTS11, TBPL1, TCFL5, MLF1, CLTCL1, SALL2, CHKA, FAM117A, IGFBP3, MMP24OS, ATG2A, USP20, PAIP2B, MAN2B2,
MTMR14, NDRG4, ABCD3, ETV5, KIFAP3, GALT, APBB1, MALT1, SIK2, IFT20, HECTD3, GTF2B, LDHC, IZUMO4, RNFT2, SMYD3, ADGRL1, LMTK1, YIPF5, CST2, CIB2, TP53BP1, ATP6V1D, HSD17B8, PCMT1,
GPR137B, JARID2, ZCCHC14, SNTA1, RPS6KC1, CYP21A2, DNAH3, BBLN, RRAGD, ANKS1A, SPSB3, SMPD1, UNC5B, TLR5, WDR47, WASHC5, IFI6, PIERCE1, AKR7A2, EXTL2, SERPINA5, GAL3ST4, PLPP6, ISG15, SLC31A2,
GADD45B, PBXIP1, MAOB, ATP6V0B, DHX16, SLC22A17, SCPEP1, PLXNB3, ABHD6, WDR7, ARL3, WIPF2, SLC25A4, ASAP3, SMARCD3, MAN2B1, HSPA1B, KLHDC10, PACS2, TSNAXIP1, OSBPL9, RRAGC, CYP17A1, RAB26, PPP2R5B,
MAPK3, ARHGEF18, FAM50A, KIAA0513, BBS9, SMARCA1, DGAT1, TTBK2, MACO1, GCDH, RUNX3, SARAF, ABCA7, ENO2, MICALL2, PFKFB2, CUTA, GNB5, NDRG3, ARFIP2, VKORC1, GAGE8, RAB6B, METRN, PEPD,
CEP104, RENBP, NGFR, TOR1B, TECPR2, CEP131, IFT52, TRIM36, INHA, HDAC3, CRYZL1, NR4A1, INSR, FXYD7, TXNRD1, CCS, ZCCHC24, KIAA0319L, PFKFB3, HMGCL, EPHX1, SLC35E2B, ADIPOR1, KDM6B, RRAGA,
MAPK8IP2, ACAD8, MAP3K3, GNAZ, STUB1, TUBG2, IFT88, RASL11B, VSIG2, NRDC, CYP11B2, SLC25A20, TSHZ2, TTLL3, H2AC6, EID1, PPME1, PI4KA, TMEM127, ATP1B1, NOCT, CYP11B1, RPS6KA2, RAB11FIP1, SLC8B1,
RASA4, COL21A1, OTUD3, PIK3R3, UAP1L1, OTUB2, HSPA1A, CALCOCO2, CEBPA, CSF1R, OBP2A, TRAFD1, CARMIL1, FAM8A1, SIPA1L1, TK2, LSM14B, ZNF277, PLEKHO2, KIF3C, NUDT2, SERPINI1, TMEM184B, SPTBN5, NPTXR,
SEPHS2, MEGF8, TRIM45, FYB1, CDK19, RSU1, SLC67A1, PCYOX1L, CANT1, KDM5A, GALNT10, PIGT, IFT27, STX5, BBOF1, MCCC1, SYF2, ARSA, TKTL1, HHAT, SUSD4, COX7A2L, CLCN6, FARP2, CEP72,
KATNB1, ADRA2C, DSTN, MRNIP, PEG10, APH1B, HSPA2, PHC1, ZNF394, WIPI2, NPL, WNT4, PHF20L1, DDX27, RASAL1, SHARPIN, KCTD17, YIPF3, CTSF, TTLL7, SH3BP5, LZTFL1, KCNK3, CCDC92, GDAP1,
GOLGB1, ELOB, ST8SIA4, STX7, GSTA3, SEPTIN6, THEMIS2, CBX7, SYP, KIAA0040, BMPR2, FMNL3, VPS39, LMF1, MMUT, KATNIP, PSENEN, MARCHF3, BCL9, UBTD1, RNF103, COG2, RAD17, PLPPR2, PCBP3,
ZBTB40, ATOX1, MYO5A, VAMP3, KIF1B, MAN1A1, YPEL5, NR4A3, NXF2B, LZTR1, DOK7, DHRS2, H1-2, P4HA2, ZNF280A, MIDEAS, TMEM59L, KCTD13, DHX40, ATG4B, APPL2, P3H1, KIF3A, ALAD, PTPRT,
LTA4H, EPB41L1, GM2A, DZANK1, TFRC, CRK, SSR3, HSPA12A, DIABLO, TMEM53, CNNM2, ACLY, MAPRE3, PTTG1IP, RB1CC1, PGPEP1, PRKAR2B, DNAJB2, KLHL24, ABCC10, MKS1, SH3BP4, ITM2C, YPEL1, BSCL2,
TRIM24, WDR26, PADI2, IER3, EIF4G3, TPST2, TUFT1, QARS1, SLC36A1, EDIL3, RTN2, DLX2, MFAP1, ASCL3, SHC2, KLHDC4, WDR45B, UBXN7, DHX57, CD3E, WWC3, FCHSD2, KIF1A, NAGK, PKIG,
ACOT13, FTO, BMP3, BNIP3, DXO, LANCL1, MSH5, CEMIP, CPT2, DKKL1, FXR1, CDK11A, PLA2G6, HEBP1, HBA1, GCC2, CFAP69, SEMA5A, CSPP1, EDEM1, TTC3, ABCA2, OSBP, PMM1, CCDC87,
SLC31A1, KLK1, CST5, TRIB1, DNAJC12, MICU1, H2AC25, SECISBP2L, ALDH6A1, PINK1, HIP1R, NAIP, PCSK1N, AKR1A1, CLIP2, ZMYND10, ACTR5, VWA1, XYLT1, PPIP5K1, SERTAD3, C2CD3, SIRT1, NDRG1, NECAP2,
SDHA, ATMIN, SNAI1, MARK4, AKIRIN1, ATP1B2, FNDC11, SCGN, PPOX, HCFC1R1, BAMBI, HOOK1, TUSC2, SPA17, SH3GLB2, FAH, TMEM59, PDZD7, SYN1, ZDHHC14, ZNF212, LAMC3, NQO2, RELB, CCPG1,
BSDC1, MAP9, SLC38A12, FAT1, PLCG2, ATP6V1E1, ARL17B, IL11, NBPF19, DNAL4, SEC22B, TPPP3, MAP1B, NDUFV1, POLR2J3, CETN2, MAPK8IP1, ATP6V0E2, DCTN1, DGKD, OGDHL, MANBA, MICB, STUM, CST4,
INPP5K, LIN37, PRSS23, SPATA6, MMP19, AGTPBP1, LRRC36, FCHO1, CD101, TAF4B, NTRK1, PAFAH1B3, ADCYAP1, SOX4, KIAA0930, PPP1R2, UBE4B, BUD31, GLRX, TMEM45A, VWA5A, SEZ6L2, DUSP10, EFNA3, NHERF1,
BCAS4, FECH, FASTKD5, TRIB2, SGSM3, OPLAH, PMP22, FAM168A, VASH1, RAB7A, CTIF, MMD, TBC1D19, DNAI1, TMEM231, PPP6R1, OCA2, SAMM50, ANTXR1, ZBTB48, COQ10B, NPHP4, GDE1, PPT1, ZFYVE26,
PPT2, NALF1, PCYOX1, HSBP1, SPAG4, SNCG, ALDH2, BIN3, ALKBH1, ABHD8, SDK2, RET, EGR3, AGL, PTPRN, DDTL, EPPK1, PARK7, PIK3R4, CHMP2A, RNF34, IFT38, LIG4, SEMA4F, PRCP,
TSC1, CFAP45, ZNF778, MMAB, TEX14, CDIPT, ABCA1, ACOT7, RER1, RAB3B, HPS5, ENPP4, PRKCZ, PPP1R15A, ATG13, ATP7B, ABL2, KPTN, PAOX, SEMA3A, CNPY4, SGCE, ATOSB, PDK2, DLGAP4,
HADHA, NME3, DNAJC4, GSTM3, MARCKSL1, MMP1, SMPD3, CRADD, OGA, MRAS, MXI1, GNA12, PGAP6, ZMAT5, NBPF3, MAPRE2, PLEKHB1, ADAP2, MADD, FKBP1B, VIPR1, OLFM1, ARMC1, CDKN2D, JUND,
TSPYL2, DCUN1D2, NDNF, ARHGAP9, ELAPOR1, GLO1, RCOR1, FTSJ3, ATP4A, ERCC2, TAF11, RGN, EVI5, LIN7B, ACD, PEX19, CHSY1, ABCD1, NRTN, CFAP44, ERI3, RRAS, PCDH9, TBC1D17, TUFM,
NSF, MOCS1, MAGEB2, IRF2BP1, LMCD1, DNAI4, PREPL, UBN1, ATP6V1B2, ZKSCAN1, ODF2, SPANXB1, CA6, USB1, FER, CDK5RAP1, EHD3, COG5, SHC1, H1-0, CTF1, SERINC3, AP1B1, C2CD2L, SPATA2,
PIK3C3, CITED2, ALDH4A1, GDF11, COL1A1, NEK11, GBX1, SLC9A3, ARAP1, SAP130, TAGLN, SUPT4H1, TMUB2, RUNDC3A, MPPED1, TXNL4B, UNC13B, RGL2, BCORL1, APBB2, DNALI1, POLI, CLCN3, CRBN, ATP2B1,
ATG101, EIF4A3, COPG1, MAPT, WFDC1, C4A, SLC9A1, ANKRD11, FOXK2, ESS2, NRBF2, ZNF446, BPGM, DDR2, ZMAT3, PLXND1, PPP1R10, YBX2, ISYNA1, TNFRSF13B, SREBF1, EGFL7, IRGQ, NDUFB5, NR3C2,
PPP1R16B, ZKSCAN5, TLR7, CKB, PAPSS1, IFT56, SCCPDH, ACTL8, G6PC2, CACNA1H, NBAS, CLDN9, CMTR1, PSEN2, BAHD1, MLYCD, FBXO42, MAGEF1, OSTM1, CHGA, MFF, PARM1, CHMP5, PSMD4, PRAMEF12,
KCNMB4, HINFP, GSTM4, UBE2L6, ADARB2, CETN1, AHCYL1, TSPY2, CST8, TSPAN15, BMP4, FXR2, PLEKHS1, TPST1, ZNF79, COMMD9, STAT2, GJB1, SRPK2, AGER, ARHGEF3, RAB17, PZP, CREB3L2, SECISBP2,
NAA11, NCF2, TRAK2, LHPP, CDK5R2, NFIL3, NR4A2, RNF122, DALRD3, CNNM4, VCY1B, STX2, TMEM135, ZNF224, UNC13A, DAAM2, TYW1, CLCN7, SLC46A3, CLXN, MC1R, FRAT1, SLC4A3, TMEM132A, SIX1,
SH2B1, PCDH17, ZBTB22, VPS41, PIEZO2, MYH10, BPHL, WRAP73, ARVCF, TMEM41B, KATNA1, RIMS3, OGFOD2, DMXL2, PNMA8A, SERINC5, MUL1, NELFE, TARS2, IP6K2, TBC1D8B, TMEM74B, SH3GL3, RASGRP2, HS2ST1,
TSC2, ULK1, ARMCX5-GPRASP2, MXD4, SF3B5, DMAP1, PLAAT3, SAP25, ALX3, BICRA, RALGAPB, TRIM23, AREL1, DZIP3, TENM3, AGO1, PRPF4, ITFG1, NBR1, VAMP7, FAM53C, RNF11, MAGEA6, CALCB, TRPM8,
ZER1, FBXL7, IFT70A, ITGA8, RBP1, NFKBIL1, RTF1, CHST12, RABGEF1, SFXN3, INO80D, NXF3, SLC44A4, GTF2F1, CELF3, ACSBG2, ZCWPW1, IFT25, HIF1AN, BRINP1, ZFP36, GPX4, VAMP1, DBH, LILRB5

Decreased expression (1000):
FOXM1 KRT14 KIF4A CDC20 UBE2C CCNB2 MYC CCNA2 KIF11 C1QBP DCK DDIT4 CDK1 ADI1 PLK1 ASPM SQOR TTK PSMB8 MAD2L1 CCNB1 PCBD1 ELOVL6 ZWINT SUV39H1
BIRC5 SLC35F2 KIF20A HMGB2 KIF14 PRC1 HMMR TOP2A AURKA CDC25B HJURP DLGAP5 CDCA8 CDCA3 DCTD LPGAT1 CKS1B DEPDC1 DERA MSN NCAPH RACGAP1 FXN NUSAP1 SMAGP
CENPA ANP32B SPC25 LMNB1 KEAP1 DEK MICALL1 TEX10 NEIL3 ERCC6L KIF23 MRPL12 PUS1 MSRA TPX2 CEP55 TMEM109 FBXO5 HOXA10 CHEK1 NDC80 POLE2 POLA2 MKI67 NUP85
GINS1 PBK AURKB SCRN1 IGFBP7 INPP1 TROAP TACC3 MELK BLCAP TRIP13 VBP1 MRPL15 SPAG7 FANCI S100A8 HMGB1 TNIP1 KIF15 BORA RAB25 SYPL1 LBR NAT10 NUP54
MAK16 ATF5 ISOC1 SHCBP1 PSMC6 SORBS3 CDK4 CDC45 FASN IRAK1 TIMM9 PIMREG GAR1 METTL1 SMC4 CLN6 MCM5 MGST2 YEATS4 DNAJC9 HSPB1 ANXA1 FGFBP1 REEP5 NETO2
ALDH3A1 TMPO KIF18B CENPM CEBPD STAT6 CAPN15 DDX39A DBF4 NRIP1 H2AZ1 SOAT2 PGM1 GTSE1 RRM2 COL17A1 PLOD3 EFHD2 EXOSC8 PMF1-BGLAP RAD51AP1 PCLAF BASP1 XPO1 PUF60
ACOD1 PPRC1 CENPU NEK2 CHEK2 MRPL58 FIRRM TSEN2 ANXA7 NOP16 KANK1 MORC3 SESN1 PTPN20 PALB2 PSMB6 NSMAF NMI IMP4 KIF18A KRT6A FHL2 PLK4 CDKN3 ARHGAP11A
PTTG1 ARHGDIB PLP2 CRYBG1 ARHGEF5 ECT2 CKS2 RPN1 HNRNPAB WDR43 DTYMK HMGN1 TUBB6 LRRC41 TK1 TLCD3A FEN1 IL1RN AIMP2 CKAP2 MCM3 S100A6 CDT1 YKT6 RFX7
ABCE1 SNRPG NDUFB2 SNRPE MRPL3 SLC39A1 NFKB1 RAD23B MCM7 CRCT1 SYNE2 INPP4B KRT5 HNRNPM WDR74 RAN ACOT9 RYR1 LSM5 FABP5 RHCG SENP6 TNNI2 MYBL2 SNRPA
MZT2B CCDC86 PKP3 SPDL1 BMAL2 HOXA10-HOXA9 PPP3CC PCNA IVL PARPBP PHF11 SPARCL1 CCNC IARS1 STMN1 PTPN9 ACOT2 PPP1R14B HSPD1 ASF1B OIP5 TM9SF3 PSMA3 TSPAN4 AIMP1
NIT2 GSTO1 TRMT5 SMNDC1 SINHCAF MAP4K4 SNX5 SPRR1A DCAF17 POLK MRPL24 TIMM13 CYREN GPSM2 HMGN2 NOC3L MRPL9 CENPN ASCC3 JADE2 PDSS1 SMYD2 HSPA8 BANF1 SMPD4
PPIC SREK1 PSMG1 HNRNPA2B1 CTDNEP1 SYNCRIP DKC1 MCRS1 HINT1 PRDX4 FOSL1 PLSCR1 PPP4R1 SRSF2 MYH2 UPP1 ST20-MTHFS SKA1 STAG2 NCAPG CNBP GINS2 PTGES3 SLURP1 CTSL
LAD1 MRPS7 RBMX NME1 MINDY1 SLC25A2 DTL MZT2A BARD1 ERAP2 YAF2 TIPIN GPR87 ITGAE EPCAM CASP3 SRMS KRT6B IRX4 MTHFD2L MRPS16 ZNF274 MPZL2 ZCCHC10 BUB1
KRT13 YARS2 BRCA1 ADH5 TSKU CTPS2 SLC25A13 MTHFD1 MLLT11 GEMIN4 HOXA7 HNRNPA3 PHF2 MCM10 SPAG5 BID METTL4 AK6 APOBEC3A_B DSN1 NOL8 RCC1 SPRY2 KIFC1 CDKN1B
PSMD14 CENPI GJB5 CUL1 NCAPG2 NFKBIA FOXE1 GINS3 DHFR RIOX2 CENPF HOPX DDX54 NR2F6 IL4R LOC128966597 RRAS2 HSPE1 PGAM4 CCNF CTAGE8 SRSF7 PSRC1 NSD2 IFRD2
PTPN3 MCM9 TP53 CSE1L DAZAP1 TRMO PSMA1 TEAD4 FAM216A TP53I3 NUDT15 EIF5 USP3 PAICS MYH6 COX6A2 SLC2A4RG MBNL1 IL1A PSMA4 MCM6 STX17 FBXO7 AKR1D1 CRNN
ANP32E UGT2B10 SPINK5 CD320 RFC3 HDGFL3 TMEM267 TMSB4X PTBP1 SNRPA1 COA3 MRPL23 SH2D4A SIAH2 TARBP2 CCT4 FLOT2 CUTC SLC35D2 MRTO4 RAPGEFL1 SPRR1B NOP14 H2AX MCTS1
GALNT12 URGCP DSG2 NUP42 TPM3 TMPRSS11E CNOT9 RAB27A S100A2 PFAS MRPL11 BRIX1 AUNIP TMSB15C DSG3 PFN1 TBC1D2 PROCR CDC25C KRT16 EMG1 MANEA RBM14-RBM4 AKAP8 TIMCC
SRSF3 CLPX BAZ1A CAPN2 DNMT1 FNBP4 CNIH4 GTPBP8 PRPF38B CSRP3 IGFBP6 ANAPC1 DNAJC15 ADAMTS3 CHAF1B INAVA NME2 TNIP2 REV1 RAB33B MCMBP VWF DPH2 GTF3A SET
HNRNPK CSTA CD58 HOXB9 COL4A6 IFITM3 ZNF282 SLN UBE2E1 SMYD5 ZKSCAN2 LOC102724594 EIF4E SPRR3 ECPAS LYPLA1 CENPE ENOPH1 TRIM22 DARS1 HOXA2 MYF6 TOMM6 ELOVL1 ATAD2B
POLR3E TRDN PES1 MST1R C1GALT1C1 RAD54B TXNDC9 NOL11 PUM3 CCDC59 CDK7 UCHL5 RBL1 ABT1 TRAF1 RPL3L ANXA3 ESRP2 CTCF TSPAN6 UMPS S100A10 TRA2B ALG5 FKBP11
MOGAT1 FERMT1 MANSC1 NDUFAF4 UGGT1 TNIP3 TWF1 GLOD4 UCK2 UBA2 PPP2R2A LSM3 CDK2AP1 PTK6 MDFI POMK CA3 CBLL1 UBXN8 MMP14 KCNK1 REEP4 MYL11 HMGN4 NCKAP1
CCT8 CDX1 ARHGDIA RRP7A XIAP LSM6 CTPS1 SUCLG2 HOXA11 MYL2 NUP37 URM1 C2CD5 BCAP29 EVPL CRTAP PA2G4 GTPBP6 CNDP2 SH3D19 DHRS7 TMEM243 IFIT5 NPM3 RMI1
ARL6IP1 KATNBL1 POLR3D HMOX2 CAPZA1 HMGA1 ENG DDX28 HMGA2 PRKX PCF11 LAMC1 MAT2B STYK1 NXT1 TIMELESS TIMM10 GGH MRPL39 TMPRSS11D ZBTB32 WDR12 ZWILCH MMADHC FJX1
RAD51 TCERG1 CDK6 CMPK1 PPP1R8 NMU TLR3 TYMS GPN1 RPP30 MAPKAPK5 SEPTIN9 TMBIM1 PYDC1 UBE2D3 TFDP1 TRIP6 MRPS2 CLIP1 HNRNPH3 SLCO1B3 RPIA BNC1 CLCA2 EOGT
MTPAP LTBR FASTKD1 SRPRB PUS7L UTP20 KRT15 HLF FASTKD2 MYOZ1 ENTR1 PRR15L SERPINH1 LSM7 SNRPF GART SNRPB PUS7 CCND2 BCHE WDHD1 KRT18 SERPINB2 MRPS35 MYH7
SLC3A2 CNPY2 SMPX POLE3 TMX1 RGS2 MAPK1IP1L SDC1 CCL19 RBX1 BAG3 TRMT11 SLTM IFI16 PLBD1 HEATR3 CBR3 WEE1 SMAD3 BATF ZMYND11 ERBB2 HNRNPDL LRIG1 MED22
PSMG2 IPO7 ESPL1 SMC5 DCLRE1A FPGS VANGL1 HELLS FXYD5 MAGOHB PMS1 NLE1 NEMP1 NELFB MYBPC1 MLST8 TDP1 LRFN4 HAUS7 PGAM2 CNIH1 ERLIN1 TJP2 CNTLN THOC7
PARVB KANSL2 GNL3 MYL1 DDX56 POGK OTUD4 PAGR1 SNUPN NUCKS1 PARP2 WDR18 TMEM33 TLK1 PHACTR2 VRK1 SH3YL1 DIAPH1 GSAP MSL2 SRSF4 KLF2 TCOF1 PTER SPRR2B
MYO5C COL4A2 MAP3K6 DDX47 AGPAT3 EEF1AKMT3 MRPL46 GPX3 ANAPC10 IFNGR2 SRC SLC16A7 FOXJ2 ESRP1 CTSG SEPHS1 NEK3 HPS6 MDFIC DUT MED28 PCBP1 DNAJB14 DNAJC5 ZNF587B
TNNI1 S100A14 ST14 PRMT5 CASP8AP2 TXNDC15 INPP5E GJB3 IRAK3 ANKRD2 ANXA8L1 NOP2 CAND1 CTDSP1 GYS2 PRKAG2 PSMB10 BUB1B-PAK6 CALML5 RBPMS TMA16 VDAC1 PTMA SF3B3 EXO1
GPD2 MYOT VRK2 MIS18A REV3L GADD45GIP1 MPDU1 DEAF1 TICAM1 GEMIN2 FAM169A CD81 ORC6 ARMCX5 ATP2A1 ADGRE5 REXO4 SHMT2 BCS1L PAK1IP1 PLEK2 ERO1A FBXO17 KPNA2 DUS1L
CDC25A CAB39 GABRP ACYP2 ITGB1BP2 GBE1 WTAP EHHADH GGCT DONSON DDX23 EMC6 SLC43A3 DNM1L WDR82 MTHFD2 DNA2 MMRN1 SPTLC1 TGDS RBM10 DPP3 CCDC88C PON2 GMFB
ARPC5L PDLIM2 POLD1 MYOF CASQ1 NHP2 RCN1 KLK10 FBL DNAJC2 ATAD2 FIS1 TGFBR2 PMM2 IRF2 LAMB3 SRP9 MCM4 SPCS3 CDC42SE1 TCEAL1 TUBGCP3 ZC3H4 HNRNPF RBM39
F8A2 SPPL2A CDC73 CUL5 MRM1 TIMM23 AGMAT LECT2 TRAPPC11 ARTN CNKSR1 TMEM11 ARPP19 KLK5 SPOUT1 UBA3 EN1 FUT3 SMARCB1 IPCEF1 MRPL19 RHBG CLUH PHOSPHO2-KLHL23 TNNT3
ZFX STAP2 CDC42EP2 YWHAH APOL6 ZZZ3 ATRIP DCPS MCUR1 SYNPO2L KCTD9 PPA2 SVIL BHLHE40 ITPA PAXIP1 EIF4ENIF1 SRP72 ACTN1 NUP107 GNA15 RFWD3 TSPAN14 ELF4 ELAC2
PCNT EPB41L4B ERAL1 USP12 DUOX1 TFCP2L1 ADGRA3 HIRIP3 HERC6 ZBTB38 USP1 NDUFC1 TRMT13 KLHL41 HNRNPD PDS5A NCS1 MPO CAAP1 ACTA1 IL18 UGP2 DNAJA3 LSM12 ENO3
LSM2 NIP7 ICAM2 LRP8 S100A9 KLK11 MYBBP1A IDE FABP4 LY75-CD302 ZFP30 LOC124905557 MBIP PPARG TNFAIP8 KLK13 TACC2 PLS3 PPIH ARMC6 SULT1E1 TSPO RBMS2 TAF1D TOR1A
ASAP2 THAP10 AEN MDN1 SEPTIN7 CASD1 NDC1 UFC1 PRRG4 SETMAR PLEKHJ1 TMEM204 DUSP11 CHD9 MSTN RAB35 LY6D HPRT1 KLF5 AHNAK GPRC5A NUBP2 HDAC2 VPREB3 FCER1A
PITPNB FHIP2B FBXL4 DSG1 B4GAT1 NUDT1 ATG3 SLC27A2 HMGB3 DCTPP1 SLC16A1 CASQ2 FBXO34 CEBPG NKX2-8 GUF1 RBMS1 PLAC8 MBNL3 TMED3 MATR3 KRCC1 PERP ACKR1 MYO19
